Organism: Homo sapiens
Source: Harmonizome dataset LINCS L1000 CMAP CRISPR Knockout Consensus Signatures
Set type: gene perturbation
Association: gene-gene associations by differential expression of gene A following perturbation of gene B
Measurement: gene expression by L1000 assay

Increased expression (250):
GAPDH, USP7, PRDX2, XIC, HMG20B, ID1, CENPE, ESR1, SERPINA1, SDC2, ZNF721, LEF1, DENND2D, TFF3, CPS1, NOTCH2NLA, TNC, ATP8B1, ZNF160, HAUS2, NID2, ARMCX2, AKR1C2, TFF1, ERBB2,
LAMP5, TXNIP, FBXW12, POLR2D, MBD1, GSTT1, EFNB2, THBS4, RTN2, CLU, TM9SF3, PBK, SMC1A, PRR11, FOXF1, H2AX, SELENOP, EIF1AX, TOB1, CGA, DHRS2, GOLGA8A, IL7R, TMSB15A, SLC39A8,
GTSE1, HELLS, PCLAF, FRZB, KANK1, MUC2, SLC16A6, NMU, AGR2, USP47, SFPQ, MATN2, MAMLD1, SPRY1, FST, TBL1X, NPM3, NR2F1, HMGB3, ATP5ME, PNN, PTPRN2, LAMB1, HNRNPA0, ASPM,
COL2A1, AKR1C1, C7, IGFBP1, NR2F2, CTSC, NAT1, NEAT1, CREG1, PPA2, SLC39A6, SLCO4A1, PSD3, ATP5MG, KIF20A, KMT5B, GUSBP3, UBE2S, SRSF1, SIX1, AOPEP, DLK1, ZNF611, MSANTD2, LDOC1,
ARL6IP1, ALB, EPHB2, RELN, UCP2, FGFR1, MAD2L1, MYO5C, TGFBR2, MAGEA1, TBC1D4, SPP1, POLR2L, DSE, PLPP2, ADIRF, RDX, LGR4, TIMP3, TYMS, TNS2, ADGRE5, TCF4, SIRT3, CXCL12,
DUT, UGT2B17, APOA2, NTS, MT1E, MAGEA12, SLIT2, USP13, RCN2, BMP6, HEY1, PXDN, SGK1, LRP5, HYOU1, TNS3, CYBA, SON, GNAS, ID3, ENPP1, ADGRA3, PXMP2, IL1R1, PIK3C2B,
ASPH, CCL21, ABAT, PLEC, TCEAL9, HNRNPH1, DEGS1, HNRNPR, COL9A3, APOB, BTF3P11, PDGFRA, DIP2A, WSB1, ITIH2, INSIG1, HP, FHL1, PEG10, SNRPG, TOP2B, ALPK1, UBQLN4, CENPF, TUBB4B,
HMGB2, COLEC12, CCNB1, TGFBI, MRPL20, TBC1D16, SPN, WFDC2, AMBP, LCMT2, APOH, SLC12A2, AK1, DEFA6, PERP, LBR, ADGRG6, SNTB2, ID4, JAM3, CYTL1, SCD5, CKS2, CHMP6, PF4,
IGHMBP2, CCL2, SRSF3, CMTM6, DHX15, SFRP1, OPHN1, LRBA, RPS25, ATP13A3, FUT1, SNRNP200, HIGD1A, ITGA2B, PPP2R1B, PPBP, CCL19, DCX, SLC17A9, FKBP10, ZNF91, SCG5, CRLF1, EFEMP2, FANCL,
CTR9, VEZF1, CD40, ACSL3, HNRNPD, LRP8, COL3A1, MSL1, LITAF, PFKM, MPPED2, TSPAN13, DUSP4, AASDHPPT, HNRNPA2B1, LAMA4, MXD4, CRK, EI24, KLHL23, TMEM259, H1-0, ZBED5, TAOK1, FSTL1

Decreased expression (249):
IFIT1, S100A9, ATF3, IFI6, IFI44L, CSTA, NIBAN1, PROM1, RSAD2, CEACAM6, MX1, PNMA2, ISG15, HOPX, TNFSF10, CXCL13, HERC5, NUPR1, NEFH, LAMP3, S100A8, H2AC6, S100A7, PRAME, ALOX5AP,
TIMM22, IFIT3, MYO1C, IFI27, SNX11, RAB29, HERC6, IFI44, H2BC5, DNMT3A, OAS2, MXI1, CXCL10, CCNB1IP1, GABARAPL1, SLC15A2, GNAQ, DAXX, VSNL1, ESRP1, CSRP3, RNASE6, DNAJA3, TPST2, IRF7,
SP110, HDAC9, FXYD3, KLF11, PEA15, RRAGD, DUSP5, OAS1, AK4, CASP10, GRB7, IL1RN, MX2, ISG20, UPP1, ABLIM1, PLBD1, CMAHP, SARS1, MSMB, CDH3, TUFT1, IFIH1, CHEK2, EAF2,
GPRC5A, SERPINB2, ACTA2, H1-2, TRIM22, WARS1, C1S, USP18, YWHAH, IFI35, ANXA1, OAS3, TP63, AHNAK2, ADAT1, OPTN, HSPA6, SPINK2, FLT3, ADM, XAF1, SAT1, DEPP1, NT5E, INAVA,
DDIT3, DNAJB2, RELB, SCPEP1, IFIT5, CD83, NEFM, H2AC8, TDRD7, LBH, LCP1, IRS2, IRF6, RALB, LGALS13, IFIT2, GPI, HSPB1, PSMB9, AQP3, EIF1AY, RGS4, KRT5, IFI16, GUCY2C,
NRN1, NLRP2, CAMK2N1, HILPDA, RCAN1, CXCL11, SPARCL1, MSRA, PARP12, KLF4, BAMBI, FAR2, THOC5, FOS, FOSL2, SLC5A6, CEBPG, SELL, PSMF1, KRT6A, RFTN1, JAK2, SKAP2, RAP1GAP2, S100A12,
P4HA2, HOXB7, RBMS1, NXT2, AQP1, PARD3, SLC6A8, H2BC12, ATP6V1D, SYNGR3, STAT1, SLC39A14, CX3CL1, CLCA2, DIPK1A, STK38L, SERPINH1, TRIB2, DRG1, CALCOCO2, HSPH1, SP100, RPS4Y1, HSPA2, TMEM268,
MICAL2, TNFRSF21, TMPRSS2, C1orf116, SLC2A1, BBOX1, ITGAM, ACP3, VGLL4, GAP43, GALC, KIFAP3, ANKRD13C-DT, PSAP, RNF125, ATP6V1E1, ZYX, EFHD1, ETHE1, SAMHD1, GPR18, LGALS9, RIMS3, GEM, KDM5D,
FEZ1, TDRD12, TFEC, PCTP, PFKP, DDX60, FOXN3, ZFP36L2, TDO2, DNAJB1, IFNGR1, WBP2, NR3C1, KLK2, HSPA4, RIGI, CCN3, GALNT12, CITED2, NUDT4, EDEM2, LYST, MGST3, CNTNAP2, PPP1R15A,
SLC18A1, MICB, KRT16, FDXR, TFDP2, S100A10, PARP8, ATF4, ZNF395, DIO1, JARID2, BIK, ZNF165, GGT1, H2BC9, DNAJB6, IRF1, SPINT2, TRIM38, PTHLH, GSDMB, LTF, NPTXR, ADRA2A

Gene set: TXNL4B
thioredoxin-like 4B.  (NCBI Entrez Gene Database, 54957)
Link: https://ncbi.nlm.nih.gov/gene/54957
